Gene set: GGTI-2133
Species: Homo sapiens
Database: Harmonizome dataset LINCS L1000 CMAP Chemical Perturbation Consensus Signatures
Set type: small molecule perturbation
Association: gene-small molecule associations by differential expression of gene following small molecule perturbation
Measurement: gene expression by L1000 assay

Increased expression (1):
ADGRE5
